Organism: Homo sapiens
Source: Harmonizome dataset NIBR DRUG-seq U2OS MoA Box Gene Expression Profiles
Set type: drug perturbation
Association: gene-drug perturbation associations by differential expression of gene following drug perturbation
Measurement: gene expression by RNA-seq

Increased expression (3):
MT2A, SCNN1A, SERPINE1

Gene set: BD-45-EU45_10uM
Dose=10uM, 3-fluoro-4-[(5S)-7-[(4-fluorophenyl)methyl]-6-oxo-5-propyl-8H-imidazo[1,5-a]pyrazin-5-yl]benzonitrile (Novartis, 68652881)
Link: https://pubchem.ncbi.nlm.nih.gov/compound/68652881
